Gene set: MCF7 BUSULFAN 10UM 24H
Species: Homo sapiens
Database: Enrichr library Sciplex Drug Perturbation Signatures 2025
Set type: genes differentially expressed after treatment with a drug or compound
Resource: https://jaspar.elixir.no/

Up-regulated or higher (497):
HMBS, NIPSNAP1, CA12, CYB561, GTF3A, SULF2, LMBR1, PLXDC2, BCAS4, BMPR2, TPI1, TBC1D1, STC2, ATP2A3, FLII, FBXO22, STT3B, RHPN2, NXNL2, CAMSAP2, BCAR1, NEK11, FUT9, SLC12A2, BLVRA,
ARID5B, GTF2A1, CNNM2, CLASP2, CCNYL1, BOD1L1, GLCE, WDR20, SATB2, NQO1, UBE2D3, ATOSA, SCAF1, ALS2, RNFT1, PTK2, ATXN1, ARL6IP1, ADGRG6, MAGT1, CEP250, RBL2, DCDC2, PTPRG, RMND1,
DPM1, UBL4A, R3HDM1, PCCA, CERS2, SDF4, PRIM2, GPATCH4, CTNND2, TRIM24, PAPSS1, TUBB4B, CDK10, CAP1, PPL, ABHD2, SLC25A1, WDR59, TXNIP, FLNB, NR2C1, PTGES2, ZZEF1, FDPS, TMEM161B,
ACVR2A, SEC23A, UPF3B, SLCO3A1, S100A11, CEMIP2, FNBP4, PDK3, MBOAT1, KIAA1191, DCAF5, LGALS3, CFAP97D1, RET, BABAM2, KMT2E, DTNA, PSMD8, CYBA, ATP13A3, KAT6B, WDR70, OLA1, PUF60, ELP4,
HP1BP3, RPS29, SPPL3, EDC3, DIAPH3, CALCR, SERPINA3, LARGE1, ZHX3, PGPEP1, RERE, ADSS2, RICTOR, TFF1, PHKG2, UBE2D2, DENND1B, GID8, JAK2, RABGAP1, QRICH1, SLC44A2, SCAI, KPNB1, BAX,
SCAF4, ATP5F1B, SLC39A1, SETD5, CDK5RAP2, TRIP4, RNF40, PDAP1, NAGK, TMEM41B, SYCP2, HDAC8, RARA, TRPM7, DNAJA1, SNRPE, STX12, RC3H2, PROC, NUP153, ST8SIA6, USP32, UNC13B, CEP120, RPL19,
PICALM, ESYT2, EPHA6, MUSK, KDM2A, PLS1, NCEH1, FERMT2, IGFBP5, KDM5B, BRAF, SPTAN1, SGPP1, ALCAM, ATIC, SFXN1, DNASE2, MCFD2, DOCK1, KPNA4, SORT1, NCOA6, ST3GAL2, GPHRA, HM13,
SMC4, SPTSSB, SBF2, CCDC170, UNC45A, COX6C, RANBP2, PCMT1, RPS2, ATP5F1C, WWOX, CUTA, PMEPA1, MPRIP, CERCAM, SFXN2, AKAP9, EEF1A2, ABCC5, CAV1, MED12L, HERC1, PRSS8, IGFBP4, SLC7A2,
LRSAM1, ZBTB7A, TSLIG1, RIC1, SLC25A25, ELAPOR2, TPR, TMEM131, TMEM64, FARS2, ESR1, MACROD2, MIDEAS, TPST1, EEIG1, AMBRA1, UGDH, B3GALNT1, METTL16, GALNS, AFDN, MDGA2, PACS1, TMCC1, PRPF6,
GPHN, BBOF1, ATAD2B, EIF3E, SLC31A1, WWP1, PCM1, GTF2I, PEDS1, METTL9, PKP4, ZNF786, PRR11, MACF1, NEBL, NBEA, RPS21, TOM1L2, ST6GALNAC2, NCOR2, KDM4A, SETD3, RBM6, XBP1, GAPDH,
CLDN3, BCAS2, COX8A, ARB2A, CAMKMT, ABHD12, LRP1B, XKR6, ROCK2, TBC1D22A, ZNF609, SLC4A10, COP1, RGS17, KRT8, GLCCI1, MTCL2, SLC39A6, PIF1, SIPA1L2, AP1M2, ANKIB1, NEMF, KLF7, SEZ6L2,
RBPJ, S100A13, CDC42BPB, BTRC, CLIP1, RPL3, STMN1, VPS8, SMG6, MARVELD2, CHPF, NAGLU, FNDC3B, CDC123, PHLPP1, PI4KB, BCKDHB, BCL9L, PAN3, RHOD, ATXN2, KLHL36, LOC112694756, VPS13C, MED13,
DNAJC1, SMYD3, EIF2B3, WDR45, SEPHS2, TMEM223, SCD, ZNHIT1, SEL1L, CHD1, ZNF644, MED23, SPPL2A, SEMA3C, PLEC, KIF22, SERPINA2, TENT5A, PDE7A, KNL1, CPLANE1, PCYOX1, OGA, CEP170, INPP4B,
FGD4, ABCA3, LRRC37A3, GATA3, LRRFIP1, MRPL3, STMN3, FOXO3, TRIO, SLC52A2, ERBB4, ATP6V1A, ARHGAP24, BMPR1A, CD59, GPR137C, GREB1, SMURF2, DHCR7, CTSD, MTMR1, KRT19, AGR2, CCT4, CA2,
PPM1H, STIL, PDE8A, SCAMP3, MON2, ZNF839, MYO19, RITA1, SUCO, ANXA7, CCNY, XPR1, WASHC4, NCAM2, MAST4, ASTN2, MED12, LUC7L3, SLTM, SDCCAG8, HECTD1, POTEF, TSC22D2, PRPF4, INTS13,
MLPH, EVL, ZFYVE1, CELSR1, MRTFB, CAMKK2, MTMR3, SIK2, NUP205, BLTP3B, PGR, FAM168A, ZCCHC7, TIAM1, BRF1, EEF1B2, DAND5, CDKAL1, OTUB1, KRABD5, NR2F2, HMCN1, DOCK9, TRIP11, PPP1R13B,
ARFGEF1, PI4KA, RUVBL2, TM9SF3, GREB1L, FOXA1, NIPBL, YWHAG, H2BC5, SLC6A14, SEC14L1, MICAL3, POGZ, BCL2L1, AXIN1, TAF7, AGPAT3, TUBD1, EFR3A, PPM1B, MALRD1, RGS6, EAPP, CKAP5, ARMC9,
COG5, BCAS3, GNPTAB, SEC62, SNX29, ANLN, MAPT, TMEM132A, GPC6, GSK3B, SETDB1, IRF2BPL, PNRC1, NFIB, TNRC18, CDKN3, CENPP, AFF1, RAPH1, PPP1R7, PRDX4, CHPT1, TULP4, WDR44, SLC24A3,
TBL1XR1, NT5C, MRPL33, SAP30BP, ITPRID2, TPX2, STK38, ARK2N, SNX13, MZT2A, DDB2, NMD3, BATF, PSMD12, NBEAL1, NRCAM, CCNG1, SLC2A4RG, TRIM37, SMIM44, RPS16, GPATCH2, GOLGA4, POLK, UBE3C,
DDAH1, PLD3, PREPL, SUSD6, MBD5, STARD10, SOCS4, ANK3, TOP2A, RNFT2, KRT18, SKAP2, DNMBP, KMT5B, FAM217B, ACTR10, SDK2, PHB1, RPL37, APMAP, GPBP1, DCTN2

Down-regulated or lower (500):
ABCC1, ABR, ACACA, ACTN1, ACTN4, ADAR, ADCY1, ADNP, AFF4, AFG2A, AGAP1, AHNAK, AKAP10, AKAP13, AMZ1, ANKFY1, ANKRD50, ANO10, ANP32A, ANP32B, AOPEP, APBB2, APLP2, APPBP2, ARFGEF3,
ARID1B, ARID2, ARID4B, ARIH1, ARPC2, ARSG, ARTN, ASAP1, ATAD2, ATF7IP, ATG5, ATXN10, ATXN7, ATXN7L1, AVEN, AVL9, AZIN1, BASP1, BCAS1, BDP1, BIRC6, BLZF1, BMP7, BPTF, BRD4,
BRIP1, BSG, BTBD7, BTG1, C1QTNF6, CADM1, CALM1, CANX, CAPNS1, CAPZB, CCDC47, CCSER1, CD24, CD58, CDC42SE2, CDC50A, CDH15, CDYL, CEBPZOS, CELF1, CELSR2, CENPB, CERS6, CHD3, CHD8,
CHD9, CHEK2, CHLSN, CHURC1, CIZ1, CLIC1, CLIC4, CLINT1, CLSTN1, CMIP, CNPY2, COA1, COG6, COL4A5, COPA, COPG2, CORO1B, COX7A2, CSAD, CSDE1, CSNK1A1, CSPP1, CUL1, CUL5, D2HGDH,
DCLK1, DEK, DEPTOR, DIAPH2, DLC1, DLG5, DSCAM, DSPP, DTNB, DYNC2I2, E2F3, ECE1, ECI1, EDF1, EEF1D, EEF2, EIF2AK2, EIF2S1, EIF3B, EIF4G1, EIF5, ELF2, ENO1, ENOSF1, ENPP1,
EPCAM, EPHA4, ERC2, ERGIC1, ERMP1, EZH2, FAF1, FAM168B, FANCA, FANCI, FBP1, FBXO11, FBXO21, FBXO42, FMN1, FOXJ3, FOXK2, FOXP1, FREM2, FRS2, FRYL, FTH1, FZR1, GAB2, GABPB2,
GALC, GATAD2A, GCC2, GDI2, GDNF, GLUL, GNAQ, GNB2, GNG12, GOLGA2, GOLPH3, GPATCH8, GRB2, GTF2F2, GTF2IRD1, GTF3C4, H3-3B, HACD2, HDGFL3, HECTD4, HLA-A, HMGB1, HNRNPC, HNRNPLL, HNRNPUL1,
HRNR, HSD17B10, HSP90AA1, HSP90AB1, HSP90B1, HSPA8, HUWE1, HYOU1, IFI27, IFI6, IFITM3, IGF1R, IGF2R, IGSF3, ILF3, IQGAP1, IRS1, ISG20L2, ITGA2, ITGB1, ITGB4, JMJD1C, JUP, KDM5A, KIAA1671,
KIAA1958, KIF5B, KYNU, LAPTM4A, LARS2, LDLR, LGALS3BP, LMNA, LONRF2, LRIG1, LRMDA, LRRC58, LRRFIP2, LUZP1, M6PR, MACC1, MAD1L1, MAGED1, MAGI3, MAML3, MAP3K13, MAP4K3, MAP7, MARK3, MASTL,
MBTPS1, MCM6, MCM7, MDN1, MED13L, MED27, MEF2A, MEIS2, METTL2A, MGAT5, MGP, MKLN1, MLXIP, MMAB, MOB1A, MPHOSPH8, MPP7, MRPL13, MRTFA, MTDH, MTHFD1L, MYO10, MYO1D, MYO1E, MYO6,
NAA15, NAALADL2, NAP1L1, NASP, NCOA2, NCOA3, NDUFAF6, NECTIN2, NEO1, NHP2, NIPAL2, NOP58, NOTCH2, NOTCH3, NOVA1, NPLOC4, NPM1, NRP1, NSMCE1, NUDCD3, OGT, OPA3, PABPC1, PAK4, PARD3,
PARP14, PATJ, PAWR, PAXX, PBX1, PBX3, PCDH7, PCNX4, PDCD4, PDS5A, PFKL, PFN1, PGRMC2, PHC3, PHPT1, PHTF1, PIEZO1, PIGU, PIP4K2A, PITPNB, PITPNC1, PKIB, PKN2, PLBD2, PLCB1,
PNPT1, POLDIP3, POLR2A, PPM1D, PPP1R12A, PPP1R12B, PPP2R2D, PPP4R1, PRICKLE2, PRKDC, PRLR, PRRC2B, PSMC5, PSPC1, PTBP3, PTGES3, PTMS, PTPRA, PTPRK, PUM2, PUS7, RAB11FIP3, RAB2A, RAB31, RACK1,
RAD21, RALGAPA2, RALY, RANBP17, RANBP9, RAPGEF1, RBM39, RDX, REPS1, RERG, RHEB, RIGI, RNF115, RNF150, RNF168, RNF24, RPL12, RPL13A, RPL15, RPL29, RPL30, RPL34, RPL36A, RPL6, RPL7A,
RPL8, RPLP0, RPLP2, RPS11, RPS14, RPS18, RPS19, RPS23, RPS3, RPS4X, RPS5, RPS6, RPS6KB1, RPS7, RPS8, RPS9, RREB1, RRP1B, RSRC1, RTF2, RTN4, RUNX1, SACK1B, SAMD4B, SAMD8,
SCAF11, SCAPER, SCARB2, SDK1, SEC11A, SEC61A1, SECISBP2, SELENOS, SEPTIN9, SERINC5, SERP1, SETD7, SETX, SF3B2, SFPQ, SH3BGRL, SHANK2, SHLD2, SHTN1, SIPA1L1, SIPA1L3, SKIL, SLC16A6, SLC1A5, SLC38A1,
SLC39A11, SMC3, SMG7, SMURF1, SNX27, SPOP, SPOPL, SPTBN1, SRGAP2, SSR2, STAT1, SUN1, SUPT20H, SUPT6H, SYNE2, SYT10, TANC2, TANK, TAX1BP1, TBC1D16, TBC1D5, TBC1D9, TBCD, TBL1X, TCF12,
TENM3, TET2, THSD4, TK1, TMBIM6, TMEM184A, TMEM245, TMOD3, TMPO, TMPRSS4, TMSB10, TMSB4X, TMTC2, TOB2, TOGARAM1, TOP1, TOP3A, TPM1, TPM4, TRA2A, TRIM14, TRIP12, TRPS1, TRRAP, TSEN2,
TTC19, TTC28, TTC3, TUBA1B, TUFM, TXNRD1, TYW1, UBA2, UBAP2L, UBC, UBE2R2, UBE4A, UBTF, UIMC1, ULK1, UPF2, USP14, USP3, USP34, USP9X, VAPB, VAV2, VAV3, VCL, VKORC1L1,
VMP1, VWA8, WAC, WAPL, WASHC5, WDR73, WIPF1, XPO1, XPO5, XRCC6, YWHAB, YWHAE, YWHAQ, YWHAZ, ZBTB35, ZC3H13, ZC3HAV1, ZDHHC12, ZFAND3, ZMYM2, ZMYND8, ZNF251, ZNF292, ZNF33A, ZRANB3
